Organism: Homo sapiens
Source: KEA3, L1000FWD kinase drug targets library
Content: genes that change under drugs that target the kinase (L1000)

Genes (460):
ABAT, ABCC6, ABCF1, ACAD8, ACOT9, ADGRG6, ADGRL1, ADH1B, AGT, AGTR1, AHCY, AHNAK2, AK4, AKAP12, ALDH1A1, ALDH1A2, ALDH4A1, ALDH6A1, ANK3, ANOS1, ANPEP, AOAH, AOC1, APEX1, APOD,
AQP1, ARG1, ARHGAP29, ARMCX2, ARNT2, ASNS, ASPH, ASPN, ATP6V0E2, ATP9A, AURKA, AZGP1, B3GNT2, BAD, BAG2, BAMBI, BCAT1, BCL2, BCL3, BEX1, BIRC3, BPHL, BUD23, C3AR1, CALD1,
CAMK2N1, CAPG, CAST, CAT, CCL20, CCND2, CCNF, CCR1, CCR2, CD163, CD38, CD3D, CD69, CDCA4, CDK1, CDK4, CDKN1A, CEACAM1, CEACAM5, CEACAM7, CES1, CHAC1, CHIT1, CHRDL1, CLDN8,
CLGN, CLIC4, CLMN, CLNS1A, CLU, COCH, COL5A2, COL6A2, COL6A3, CPD, CPNE3, CRIP1, CRISP3, CSRP2, CST7, CTBP2, CTDSPL, CTSL, CTSZ, CX3CR1, CXCL1, CXCL10, CXCL11, CXCL2, CXCL3,
CXCL5, CXCL8, CXCL9, CYTIP, CYTL1, DACH1, DALRD3, DAPK1, DDAH1, DLC1, DLK1, DNAJC2, DNAJC6, DPH2, DSG3, DUSP1, DUSP4, DUSP6, EAF2, ECHDC3, EDNRB, EFEMP1, EFNA1, EFNB3, EGR2,
EHBP1, EIF1, EIF5A, ELN, ELOC, ELOVL6, ENO2, ENOSF1, ENPP2, EPB41L2, ERAP2, ERLIN2, ETV1, ETV5, EXOSC4, FABP7, FCGR3B, FGFR3, FKBP11, FLNC, FMO2, FMO3, FMO5, FOXC1, FTH1,
GALNT6, GAP43, GARS1, GAS7, GATA6, GATM, GCLC, GCLM, GCNT3, GEM, GFAP, GGCX, GIMAP4, GLIPR1, GNAS, GPD1L, GSDME, GSE1, GUSBP11, H1-2, H2AC6, H2AC8, H2BC10, H2BC12, H2BC12L,
H2BC4, H2BC5, H2BC6, H2BC7, H2BC8, H2BC9, H3-3B, H3C10, H4C3, HADH, HAL, HEPH, HERPUD1, HGS, HHEX, HIPK1, HMGA2, HMOX1, HOPX, HOXB7, HSP90AA1, HSP90B1, HSPB8, ID2, IDH1,
IER3, IFI44, IFI44L, IFRD1, IFT52, IGF2BP2, IGKV1-5, IGL, IGLV2-23, IL11, IL13RA2, IL1B, IL1R2, IL1RN, IL7R, IRS2, ISG15, ITGB7, ITGBL1, ITK, IVNS1ABP, JCHAIN, KCNJ16, KEAP1, KIF1B,
KIF5B, KLF4, KLK10, KLK11, KLRB1, KNG1, KRT7, KYNU, L1CAM, LCK, LCN2, LCP1, LEF1, LEFTY1, LGR5, LIPA, LMNA, LRPAP1, LTA4H, LTBP1, LUM, LZTFL1, MAGEA12, MAGEA3, MAGEA6,
MAGT1, MAN1A1, MAP3K5, MAPT, MAT2A, MBP, MCUB, MFAP5, MME, MMP3, MMP7, MPZL2, MSX1, MX1, MXRA5, MYBL1, MYH10, MYH11, MYO10, MYO5C, MZT2A, MZT2B, NCAM1, NEDD4L, NEDD9,
NFATC3, NFIB, NFKBIA, NKX2-2, NKX3-1, NLGN4X, NOTCH2NLA, NPTX2, NRIP3, NRN1, NTM, NTRK3, NYNRIN, OAT, ODC1, OLFM1, OPCML, PAPSS2, PCCB, PCLAF, PCSK1N, PDE1A, PDE4B, PDE8B, PDGFRA,
PDIA3, PDZD2, PDZK1IP1, PENK, PEX11B, PFKM, PFKP, PGRMC2, PHLDA1, PI3, PIP4K2A, PLAC8, PLAGL1, PLAU, PLEC, PLOD2, PLP1, PLSCR4, PMAIP1, PMP2, PON2, PON3, POSTN, PPA2, PRF1,
PRKCD, PRKCH, PRKCZ, PRNP, PROM1, PRR16, PSRC1, PTGER2, PTP4A1, PTPRD, PTPRZ1, RAB33B, RAB4A, RBM25, RBM34, RBPMS, RCBTB2, REG1A, REG3A, RELB, RHOB, RNASE4, RNASET2, RNF128, ROGDI,
RPP38, RRAD, RRS1, RUFY3, RUNX3, S100A10, S100A12, S100A2, S100A7, S100A9, S100B, S100P, SAMD4A, SAMSN1, SCD5, SCGB1A1, SCNN1A, SEC14L2, SEC61G, SELENOP, SEM1, SEPTIN6, SERINC5, SERPINA1, SERPINE1,
SERPING1, SFN, SH2B3, SH3YL1, SHTN1, SIK1, SLC16A3, SLC17A7, SLC5A3, SLC7A11, SLC7A5, SMAD3, SMARCA4, SMTN, SOD2, SOSTDC1, SPINK1, SPINT2, SPON1, SPRY1, SQSTM1, SRPX, STAB1, STAG2, STAR,
STC2, STK26, STMN2, STMN4, SULF1, SYNGR3, TAC1, TARS1, TBX2, TCF7, TENT5A, TFAP2B, TG, TGFB1, TGFBI, THBS2, TLR4, TM4SF1, TMEM135, TMEM158, TMEM47, TMEM50B, TMPRSS2, TNFAIP3, TNFRSF1B,
TNFSF4, TNIP1, TNPO1, TOMM34, TOP2A, TPBG, TPO, TRAC, TRBC1, TRD, TRIL, TSC22D3, TSPAN31, TSPAN8, TSPYL5, TXNDC9, UBE2A, UBE2C, UGT2B28, UMOD, USP7, VAMP8, VCAN, VPS35, WASHC4,
WEE1, WIF1, WNT5B, WWTR1, XBP1, XIST, YARS1, YKT6, YPEL5, ZDHHC11

Set: PLK1 LJP001 MCF10A 24H:BRD-K92428232-001-03-1:0.4
